Organism: Homo sapiens
Source: Enrichr library LINCS L1000 Chem Pert
Set type: genes differentially expressed after treatment with a drug or compound
Resource: https://clue.io/

Up-regulated or higher (66):
- IER3 (immediate early response 3)
- AMIGO2 (adhesion molecule with Ig like domain 2)
- MAFB (MAF bZIP transcription factor B)
- BAMBI (BMP and activin membrane bound inhibitor)
- EGR1 (early growth response 1)
- CD83 (CD83 molecule)
- IL32 (interleukin 32)
- CXCL3 (C-X-C motif chemokine ligand 3)
- PTX3 (pentraxin 3)
- GBP1 (guanylate binding protein 1)
- MEG3 (maternally expressed 3)
- XIST (X inactive specific transcript)
- SELENOP (selenoprotein P)
- SOX4 (SRY-box transcription factor 4)
- NFKBIA (NFKB inhibitor alpha)
- NAT1 (N-acetyltransferase 1)
- JUN (Jun proto-oncogene, AP-1 transcription factor subunit)
- GCH1 (GTP cyclohydrolase 1)
- CXCL8 (C-X-C motif chemokine ligand 8)
- CDKN1A (cyclin dependent kinase inhibitor 1A)
- MAGEA6 (MAGE family member A6)
- CCN1 (cellular communication network factor 1)
- ALDOC (aldolase, fructose-bisphosphate C)
- GNAS (GNAS complex locus)
- NPTX2 (neuronal pentraxin 2)
- CCL2 (C-C motif chemokine ligand 2)
- IGFBP2 (insulin like growth factor binding protein 2)
- ZFP36 (ZFP36 zinc finger CCCH-type)
- IKBKE (inhibitor of nuclear factor kappa B kinase subunit epsilon)
- TOX3 (TOX high mobility group box family member 3)
- SULF1 (sulfatase 1)
- RGS1 (regulator of G protein signaling 1)
- ATF3 (activating transcription factor 3)
- FABP5 (fatty acid binding protein 5)
- FOSB (FosB proto-oncogene, AP-1 transcription factor subunit)
- CHIC2 (cysteine rich hydrophobic domain 2)
- CXCL2 (C-X-C motif chemokine ligand 2)
- PHLDA2 (pleckstrin homology like domain family A member 2)
- HSPA1A (heat shock protein family A (Hsp70) member 1A)
- MAGEA3 (MAGE family member A3)
- TIPARP (TCDD inducible poly(ADP-ribose) polymerase)
- PMAIP1 (phorbol-12-myristate-13-acetate-induced protein 1)
- PHLDA1 (pleckstrin homology like domain family A member 1)
- ICAM1 (intercellular adhesion molecule 1)
- RAMP1 (receptor activity modifying protein 1)
- MMP9 (matrix metallopeptidase 9)
- LMO3 (LIM domain only 3)
- TES (testin LIM domain protein)
- KLF4 (KLF transcription factor 4)
- PAK1 (p21 (RAC1) activated kinase 1)
- LEF1 (lymphoid enhancer binding factor 1)
- RHOB (ras homolog family member B)
- JUNB (JunB proto-oncogene, AP-1 transcription factor subunit)
- CXCL10 (C-X-C motif chemokine ligand 10)
- ATP1B1 (ATPase Na+/K+ transporting subunit beta 1)
- GAGE3
- EGR3 (early growth response 3)
- GADD45B (growth arrest and DNA damage inducible beta)
- TCIM (transcriptional and immune response regulator)
- DNAJC12 (DnaJ heat shock protein family (Hsp40) member C12)
- PELI1 (pellino E3 ubiquitin protein ligase 1)
- RGS2 (regulator of G protein signaling 2)
- MAFF (MAF bZIP transcription factor F)
- CFB (complement factor B)
- AAMDC (adipogenesis associated Mth938 domain containing)
- CDH11 (cadherin 11)

Down-regulated or lower (47):
PIK3C2B, CRISPLD2, XBP1, MSMB, LPAR6, NCK1, ADO, COL15A1, USP13, EPAS1, MME, BLNK, PPL, P2RY14, CSTA, GPM6B, CREB3L2, ZMIZ1, IRS2, ADGRG6, PRKCD, FGF2, OLFML2A, JCHAIN, IGHM,
GABRP, AKR1B1, LGALS1, RNF130, DNAJB1, DPT, POSTN, TARP, AKR1B10, HERPUD1, CCNF, EFEMP1, LITAF, NXN, AKR1C2, PARP2, CSGALNACT1, ADIRF, KRT14, ACSL1, PUF60, FAS

Gene set: LJP006 SKBR3 3H-mitoxantrone-1.11
